Organism: Homo sapiens
Source: Harmonizome dataset NIBR DRUG-seq U2OS MoA Box Gene Expression Profiles
Set type: drug perturbation
Association: gene-drug perturbation associations by differential expression of gene following drug perturbation
Measurement: gene expression by RNA-seq

Increased expression (87):
CD59, CTSD, RABAC1, KRT17, NT5DC2, TNF, GRN, RNASEK, SCAND1, SEC61A1, MBOAT7, COX8A, MFAP2, EIF5AL1, RPL18A, MVP, PIH1D1, PRAF2, FTL, RHOG, PPP2R1A, PTOV1, TIMP1, COX6B1, CD151,
P4HB, EIF6, SNRPB, NDUFA9, HACL2, SSR4, S100A2, SF3B6, APEH, CAPNS1, PRPF8, MRC2, KIAA1210, MICOS13, LGALS3BP, PPP1CA, RPL37A, MLF2, NDUFA3, SNRPA, PLOD1, MUC2, ARL2, ATOX1, TBCB,
IER3, RPS5, RPL15, HS1BP3, CTSA, TIMM17B, BCAR1, TMEM132A, AP2S1, OAZ1, HSPB1, RPS15, NCSTN, EEF1A2, CST3, MICALL1, NDUFA11, PRMT1, SLC52A2, ETFB, TMEM214, BRAT1, RNASEH1, CSF2, C12orf57,
ROMO1, NDUFA13, PKN1, CLU, NHP2, GSN, NDUFB10, OLFML3, CORO1B, PLPP2, TNFRSF18, PPP4C

Decreased expression (158):
JPT1, RPL11, EEF1A1, EEF1D, UQCRQ, RPL6, SERF1A, RPL23, MGAT5, RPS8, HNRNPD, TRIR, ATP5PO, DHRS2, TUBA1B, KRT10, LDHB, SMIM12, NMU, CHCHD2, RPS23, RPS27A, COTL1, MRPL9, HINT1,
RPL12, RPL3, GBA2, CDK6, GSDME, RPL4, PROCR, TPT1, TPGS2, SMIM10L1, RPL30, PFN2, RPL27A, RPL35, RARS2, RPS4X, RPS17, RBM3, SRSF9, ITGAE, PPP2R2C, RPL32, RXYLT1, LAMTOR5, RPL10A,
SEC61B, EIF3I, FJX1, RPS20, RPS12, SRP14, ZBED11, FEN1, YBX1, SULT1A1, CLPTM1L, SFPQ, FADD, BMP4, NME1-NME2, NME2, MRPL18, RPL34, APTX, MTHFD1L, SIVA1, GHITM, FAM111A, CISD1, LSM4,
DPY30, RPL14, MSH2, ATP5PF, TUBA1C, RPL19, RAN, PARK7, PRDX3, SURF2, FTH1, RSL24D1, CRKL, EIF4G2, C12orf43, CMSS1, COA6, CHURC1, PEA15, MTCH1, RBPJ, RRM2, SLC25A5, JTB, ARRB2,
ZWINT, URB2, ELMO2, ACTG1, MEPCE, PPIA, RPS26, POLE4, SDK1, LTAP1, COA4, RPL21, XAGE1A, NBEAL1, HNRNPA1, PHLDB2, TAF9, RACK1, SMYD2, DBI, RNASE1, CDC42, CTSC, MATR3, TOR1AIP1,
WASHC5, ELAVL1, YWHAE, CHAF1B, KBTBD4, ZCCHC17, NLRP2B, VMA21, MAGEB2, DCAF12, RNASE7, UQCC2, SLBP, GMNN, SFXN4, PGK1, SOD1, ARL6IP1, CCT6A, ZFP64, SRSF5, CDK4, EIF2S2, ZNF239, EIF3M,
PABPC4, MAGEA3, NACA, SNAP29, FAM168B, SERTAD4, NOTCH2NLC, SURF4

Gene set: BC-75-FA82_1uM
Dose=1uM, (3S,14R,16S)-16-[(1R)-1-hydroxy-2-{[3-(1-methylethyl)benzyl]amino}ethyl]-3,4,14-trimethyl-1,4-diazacyclohexadecane-2,5-dione, beta-Secretase 1 (BACE1) Inhibitors targeting BACE1 (Novartis, 25163982)
Link: https://pubchem.ncbi.nlm.nih.gov/compound/25163982
